Gene list: CPC001 HCC515 24H-cdc-10.0
Species: Homo sapiens
Database: Enrichr library LINCS L1000 Chem Pert
Set type: genes differentially expressed after treatment with a drug or compound
Resource: https://clue.io/

Up-regulated or higher (139):
- ACD (ACD shelterin complex subunit and telomerase recruitment factor)
- ACTL7A (actin like 7A)
- ADGRG1 (adhesion G protein-coupled receptor G1)
- ADRA1A (adrenoceptor alpha 1A)
- AMPH (amphiphysin)
- AOX1 (aldehyde oxidase 1)
- AP1S1 (adaptor related protein complex 1 subunit sigma 1)
- ASB4 (ankyrin repeat and SOCS box containing 4)
- ASPN (asporin)
- BTF3P11 (basic transcription factor 3 pseudogene 11)
- CACYBP (calcyclin binding protein)
- CAST (calpastatin)
- CCDC30 (coiled-coil domain containing 30)
- CCND2 (cyclin D2)
- CDH3 (cadherin 3)
- CDK7 (cyclin dependent kinase 7)
- CEBPZ (CCAAT enhancer binding protein zeta)
- CEP76 (centrosomal protein 76)
- COPS7B (COP9 signalosome subunit 7B)
- COPS8 (COP9 signalosome subunit 8)
- CYP2E1 (cytochrome P450 family 2 subfamily E member 1)
- CYP2R1 (cytochrome P450 family 2 subfamily R member 1)
- DBP (D-box binding PAR bZIP transcription factor)
- DECR2 (2,4-dienoyl-CoA reductase 2)
- DEFB1 (defensin beta 1)
- DLGAP2 (DLG associated protein 2)
- DNMT1 (DNA methyltransferase 1)
- DYRK2 (dual specificity tyrosine phosphorylation regulated kinase 2)
- DYRK4 (dual specificity tyrosine phosphorylation regulated kinase 4)
- EI24 (EI24 autophagy associated transmembrane protein)
- EPHX2 (epoxide hydrolase 2)
- FAM234B (family with sequence similarity 234 member B)
- FBXO24 (F-box protein 24)
- FERMT2 (FERM domain containing kindlin 2)
- FSD1 (fibronectin type III and SPRY domain containing 1)
- FZR1 (fizzy and cell division cycle 20 related 1)
- GABBR2 (gamma-aminobutyric acid type B receptor subunit 2)
- GABPB1 (GA binding protein transcription factor subunit beta 1)
- GCLC (glutamate-cysteine ligase catalytic subunit)
- GTPBP8 (GTP binding protein 8)
- HAVCR1 (hepatitis A virus cellular receptor 1)
- HDGFL3 (HDGF like 3)
- HMBS (hydroxymethylbilane synthase)
- IER3 (immediate early response 3)
- IGHM (immunoglobulin heavy constant mu)
- IGHMBP2 (immunoglobulin mu DNA binding protein 2)
- IL16 (interleukin 16)
- IMPG1 (interphotoreceptor matrix proteoglycan 1)
- INO80B (INO80 complex subunit B)
- INPP5B (inositol polyphosphate-5-phosphatase B)
- INTS9 (integrator complex subunit 9)
- ITGB1BP1 (integrin subunit beta 1 binding protein 1)
- ITPK1 (inositol-tetrakisphosphate 1-kinase)
- ITPR1 (inositol 1,4,5-trisphosphate receptor type 1)
- IVD (isovaleryl-CoA dehydrogenase)
- JAG2 (jagged canonical Notch ligand 2)
- JPT2 (Jupiter microtubule associated homolog 2)
- KARS1 (lysyl-tRNA synthetase 1)
- KAT7 (lysine acetyltransferase 7)
- KBTBD11 (kelch repeat and BTB domain containing 11)
- KCNF1 (potassium voltage-gated channel modifier subfamily F member 1)
- KCNQ2 (potassium voltage-gated channel subfamily Q member 2)
- KCNS3 (potassium voltage-gated channel modifier subfamily S member 3)
- KERA (keratocan)
- KHDRBS3 (KH RNA binding domain containing, signal transduction associated 3)
- KLHL9 (kelch like family member 9)
- KPNB1 (karyopherin subunit beta 1)
- LAMA2 (laminin subunit alpha 2)
- LEPR (leptin receptor)
- LGALS8 (galectin 8)
- LGR4 (leucine rich repeat containing G protein-coupled receptor 4)
- LMX1B (LIM homeobox transcription factor 1 beta)
- LOC100499177
- LY75 (lymphocyte antigen 75)
- MARS1 (methionyl-tRNA synthetase 1)
- MAU2 (MAU2 sister chromatid cohesion factor)
- MBD2 (methyl-CpG binding domain protein 2)
- MEAK7 (MTOR associated protein MEAK7)
- MPP3 (MAGUK p55 scaffold protein 3)
- MPZL1 (myelin protein zero like 1)
- MSX1 (msh homeobox 1)
- NPHP4 (nephrocystin 4)
- NPM1 (nucleophosmin 1)
- NPM3 (nucleophosmin/nucleoplasmin 3)
- NPR1 (natriuretic peptide receptor 1)
- NPR2 (natriuretic peptide receptor 2)
- NPRL3 (NPR3 like, GATOR1 complex subunit)
- NRXN2 (neurexin 2)
- ORC1 (origin recognition complex subunit 1)
- OSBPL7 (oxysterol binding protein like 7)
- PATJ (PATJ crumbs cell polarity complex component)
- PCBD1 (pterin-4 alpha-carbinolamine dehydratase 1)
- PCNA (proliferating cell nuclear antigen)
- PPP1R14B (protein phosphatase 1 regulatory inhibitor subunit 14B)
- PPP2R5D (protein phosphatase 2 regulatory subunit B'delta)
- PRKX (protein kinase cAMP-dependent X-linked catalytic subunit)
- PRPF18 (pre-mRNA processing factor 18)
- PRR14 (proline rich 14)
- PRR16 (proline rich 16)
- PRY (PTPN13 like Y-linked)
- PSORS1C2 (psoriasis susceptibility 1 candidate 2)
- QPCTL (glutaminyl-peptide cyclotransferase like)
- RELB (RELB proto-oncogene, NF-kB subunit)
- RPAIN (RPA interacting protein)
- SASH3 (SAM and SH3 domain containing 3)
- SERPINA6 (serpin family A member 6)
- SFRP1 (secreted frizzled related protein 1)
- SHTN1 (shootin 1)
- SOS2 (SOS Ras/Rho guanine nucleotide exchange factor 2)
- SPDL1 (spindle apparatus coiled-coil protein 1)
- SYT1 (synaptotagmin 1)
- SYT11 (synaptotagmin 11)
- TAF4 (TATA-box binding protein associated factor 4)
- TAFAZZIN (tafazzin, phospholipid-lysophospholipid transacylase)
- TAPBPL (TAP binding protein like)
- TAX1BP1 (Tax1 binding protein 1)
- TBC1D1 (TBC1 domain family member 1)
- TCP10L3 (t-complex 10 like 3 (pseudogene))
- TCP11L1 (t-complex 11 like 1)
- TIMP3 (TIMP metallopeptidase inhibitor 3)
- TJAP1 (tight junction associated protein 1)
- TM4SF1 (transmembrane 4 L six family member 1)
- TM9SF1 (transmembrane 9 superfamily member 1)
- TOMM34 (translocase of outer mitochondrial membrane 34)
- TRIM3 (tripartite motif containing 3)
- TSKU (tsukushi, small leucine rich proteoglycan)
- TXNRD1 (thioredoxin reductase 1)
- UBR7 (ubiquitin protein ligase E3 component n-recognin 7)
- UCP3 (uncoupling protein 3)
- VEGFA (vascular endothelial growth factor A)
- WNT6 (Wnt family member 6)
- XK (X-linked Kx blood group antigen, Kell and VPS13A binding protein)
- XPNPEP1 (X-prolyl aminopeptidase 1)
- YME1L1 (YME1 like 1 ATPase)
- ZNF365 (zinc finger protein 365)
- ZNF783 (zinc finger protein 783)
- ZNHIT2 (zinc finger HIT-type containing 2)
- ZNHIT3 (zinc finger HIT-type containing 3)
- ZNHIT6 (zinc finger HIT-type containing 6)

Down-regulated or lower (63):
- ZNF862 (zinc finger protein 862)
- ZNF91 (zinc finger protein 91)
- CALM1 (calmodulin 1)
- DNASE1L1 (deoxyribonuclease 1 like 1)
- ABCC3 (ATP binding cassette subfamily C member 3)
- HEBP1 (heme binding protein 1)
- CTBP2 (C-terminal binding protein 2)
- CALCB (calcitonin related polypeptide beta)
- ATF4 (activating transcription factor 4)
- CA5BP1 (carbonic anhydrase 5B pseudogene 1)
- CCNF (cyclin F)
- EXT2 (exostosin glycosyltransferase 2)
- TOP2A (DNA topoisomerase II alpha)
- REX1BD (required for excision 1-B domain containing)
- ASGR2 (asialoglycoprotein receptor 2)
- PARP2 (poly(ADP-ribose) polymerase 2)
- CACTIN (cactin, spliceosome C complex subunit)
- AKR1C1 (aldo-keto reductase family 1 member C1)
- BRAP (BRCA1 associated protein)
- BRCA2 (BRCA2 DNA repair associated)
- UTP25 (UTP25 small subunit processome component)
- ADM (adrenomedullin)
- ADCY2 (adenylate cyclase 2)
- PGRMC1 (progesterone receptor membrane component 1)
- NXT1 (nuclear transport factor 2 like export factor 1)
- EPS15 (epidermal growth factor receptor pathway substrate 15)
- CREBBP (CREB binding lysine acetyltransferase)
- CASP10 (caspase 10)
- DRD1 (dopamine receptor D1)
- LYRM1 (LYR motif containing 1)
- ATP6V1E1 (ATPase H+ transporting V1 subunit E1)
- QTMAN (queuosine-tRNA mannosyltransferase)
- EVA1B (eva-1 homolog B)
- CSNK1A1 (casein kinase 1 alpha 1)
- KDELR2 (KDEL endoplasmic reticulum protein retention receptor 2)
- ZNF287 (zinc finger protein 287)
- DLEC1 (DLEC1 cilia and flagella associated protein)
- EGR4 (early growth response 4)
- ABCD1 (ATP binding cassette subfamily D member 1)
- APOC4 (apolipoprotein C4)
- PSMD4 (proteasome 26S subunit ubiquitin receptor, non-ATPase 4)
- GOLGB1 (golgin B1)
- CIB2 (calcium and integrin binding family member 2)
- NTRK2 (neurotrophic receptor tyrosine kinase 2)
- ARHGAP35 (Rho GTPase activating protein 35)
- BRD4 (bromodomain containing 4)
- CREBZF (CREB/ATF bZIP transcription factor)
- B4GALT7 (beta-1,4-galactosyltransferase 7)
- EML3 (EMAP like 3)
- NEDD4L (NEDD4 like E3 ubiquitin protein ligase)
- CLDN7 (claudin 7)
- HFE (homeostatic iron regulator)
- R3HDM4 (R3H domain containing 4)
- ACYP2 (acylphosphatase 2)
- TMEM267 (transmembrane protein 267)
- FAM163A (family with sequence similarity 163 member A)
- C2orf72 (chromosome 2 open reading frame 72)
- ERBB3 (erb-b2 receptor tyrosine kinase 3)
- CDKN1C (cyclin dependent kinase inhibitor 1C)
- AP1M2 (adaptor related protein complex 1 subunit mu 2)
- ASPH (aspartate beta-hydroxylase)
- DHRS2 (dehydrogenase/reductase 2)
- GAPDH (glyceraldehyde-3-phosphate dehydrogenase)
